LJP005 MDAMB231 24H-HG-5-113-01-10
Homo sapiens, Enrichr library LINCS L1000 Chem Pert

Set type: genes differentially expressed after treatment with a drug or compound
Resource: https://clue.io/

Up-regulated or higher (70):
- SOD2 (superoxide dismutase 2)
- RSL1D1 (ribosomal L1 domain containing 1)
- TSPAN7 (tetraspanin 7)
- H2BC12 (H2B clustered histone 12)
- MAP3K8 (mitogen-activated protein kinase kinase kinase 8)
- SLC16A1 (solute carrier family 16 member 1)
- PEG10 (paternally expressed 10)
- MXRA5 (matrix remodeling associated 5)
- CRYAB (crystallin alpha B)
- CBLB (Cbl proto-oncogene B)
- IGKC (immunoglobulin kappa constant)
- SELENOP (selenoprotein P)
- SIRT1 (sirtuin 1)
- NISCH (nischarin)
- C1R (complement C1r)
- OLFM1 (olfactomedin 1)
- MEF2C (myocyte enhancer factor 2C)
- HSPA6 (heat shock protein family A (Hsp70) member 6)
- DNAJB2 (DnaJ heat shock protein family (Hsp40) member B2)
- RGS16 (regulator of G protein signaling 16)
- SCAND1 (SCAN domain containing 1)
- NTRK2 (neurotrophic receptor tyrosine kinase 2)
- KRT14 (keratin 14)
- RARRES2 (retinoic acid receptor responder 2)
- SLC2A3 (solute carrier family 2 member 3)
- PROS1 (protein S)
- PJA1 (praja ring finger ubiquitin ligase 1)
- BCL6 (BCL6 transcription repressor)
- KRT17 (keratin 17)
- SAT1 (spermidine/spermine N1-acetyltransferase 1)
- PI3 (peptidase inhibitor 3)
- APPBP2 (amyloid beta precursor protein binding protein 2)
- SERPINF1 (serpin family F member 1)
- CGRRF1 (cell growth regulator with ring finger domain 1)
- ACKR3 (atypical chemokine receptor 3)
- FLRT2 (fibronectin leucine rich transmembrane protein 2)
- FRY (FRY microtubule binding protein)
- RUNX3 (RUNX family transcription factor 3)
- TENT5A (terminal nucleotidyltransferase 5A)
- HMBOX1 (homeobox containing 1)
- NUPR1 (nuclear protein 1, transcriptional regulator)
- CADM1 (cell adhesion molecule 1)
- PHF20 (PHD finger protein 20)
- PCDH7 (protocadherin 7)
- TCF4 (transcription factor 4)
- RAPGEF5 (Rap guanine nucleotide exchange factor 5)
- RGS5 (regulator of G protein signaling 5)
- GPM6B (glycoprotein M6B)
- FBLN1 (fibulin 1)
- MXI1 (MAX interactor 1, dimerization protein)
- C1orf115 (chromosome 1 open reading frame 115)
- SLC1A1 (solute carrier family 1 member 1)
- SYBU (syntabulin)
- SPARCL1 (SPARC like 1)
- A2M (alpha-2-macroglobulin)
- CAMLG (calcium modulating ligand)
- SULT1A1 (sulfotransferase family 1A member 1)
- NR4A2 (nuclear receptor subfamily 4 group A member 2)
- PDZD2 (PDZ domain containing 2)
- SLPI (secretory leukocyte peptidase inhibitor)
- FOLR1 (folate receptor alpha)
- ANKRD10 (ankyrin repeat domain 10)
- H1-2 (H1.2 linker histone, cluster member)
- ITM2A (integral membrane protein 2A)
- POSTN (periostin)
- FGL2 (fibrinogen like 2)
- GAS1 (growth arrest specific 1)
- DEFB1 (defensin beta 1)
- PDE2A (phosphodiesterase 2A)
- LGALS8 (galectin 8)

Down-regulated or lower (37):
AQP3 ARPC1B AXL BAG2 CIRBP CLDN3 DCTD DKK1 ELOVL6 ENO1 F3 IDH2 IGFBP4 KCNJ16 LDHB LRRC17 MAPKAPK3 MICAL2 MYBL1 MYCBP MYOF NIT2 NMI NRP1 PCNA
PHLDA1 RPA2 RRM2 SCCPDH SDC1 SLC16A3 STC1 TAX1BP3 TFDP1 TOP2A TSPYL5 VRK1
